Organism: Homo sapiens
Source: Enrichr library LINCS L1000 Chem Pert
Set type: genes differentially expressed after treatment with a drug or compound
Resource: https://clue.io/

Up-regulated or higher (26):
- CUL4B (cullin 4B)
- SMG7-AS1 (SMG7 antisense RNA 1)
- DCAF11 (DDB1 and CUL4 associated factor 11)
- ZNF148 (zinc finger protein 148)
- ARHGAP28 (Rho GTPase activating protein 28)
- ADH5 (alcohol dehydrogenase 5 (class III), chi polypeptide)
- ACAA2 (acetyl-CoA acyltransferase 2)
- STK38 (serine/threonine kinase 38)
- CAPZA2 (capping actin protein of muscle Z-line subunit alpha 2)
- MAPKBP1 (mitogen-activated protein kinase binding protein 1)
- DNAI2 (dynein axonemal intermediate chain 2)
- CCND2 (cyclin D2)
- CEP76 (centrosomal protein 76)
- GTSE1 (G2 and S-phase expressed 1)
- CLCNKB (chloride voltage-gated channel Kb)
- CCNC (cyclin C)
- XPNPEP2 (X-prolyl aminopeptidase 2)
- HSPG2 (heparan sulfate proteoglycan 2)
- AMDHD2 (amidohydrolase domain containing 2)
- ARRB2 (arrestin beta 2)
- CUL4A (cullin 4A)
- DUT (deoxyuridine triphosphatase)
- ELAVL1 (ELAV like RNA binding protein 1)
- ABI2 (abl interactor 2)
- AGPAT1 (1-acylglycerol-3-phosphate O-acyltransferase 1)
- PGRMC1 (progesterone receptor membrane component 1)

Down-regulated or lower (37):
CEP57 CREBZF GBE1 ALDOAP2 COG7 CSNK1A1 GALR3 PCM1 NCK2 CASP10 CHIC2 FAM120A BSDC1 AKR1C1 MSH6 CASP6 CAMSAP2 FH COX7B NPRL2 ZSCAN2 CD68 RPS6KA1 HPRT1 TRIB1
FERMT2 FZD8 CDK6 SPINK2 NR1H2 DNAJC9 IL1B FOXO4 COX7A2 ADNP CRY2 CAPZB

Gene list: CPC014 HT29 6H-hy-11005-10.0
